Organism: Homo sapiens
Source: Enrichr library LINCS L1000 Chem Pert
Set type: genes differentially expressed after treatment with a drug or compound
Resource: https://clue.io/

Up-regulated or higher (44):
ALPL, ZNF862, DPYD, SPEN, CACNB1, CRISP3, H3C11, ZNF821, FERMT2, FPGS, GABBR2, UBE3C, FRZB, ASGR1, NUP188, RPL39L, VPS28, CASP10, ESR1, NOLC1, CRK, ZSCAN12, AKR1C1, ZYX, ITGB4,
ATP5PD, ERG, CDK19, ATG3, MICALL1, ARTN, HCG4B, SGF29, DNAJC16, MYRF, GABRA4, CCNC, ZNF83, MFNG, CALCB, ENPP4, PSMD4, C6orf62, ATP2B1

Down-regulated or lower (46):
- AASS (aminoadipate-semialdehyde synthase)
- ADAMTS7 (ADAM metallopeptidase with thrombospondin type 1 motif 7)
- ALDH1A3 (aldehyde dehydrogenase 1 family member A3)
- APBA1 (amyloid beta precursor protein binding family A member 1)
- ATF4 (activating transcription factor 4)
- CACYBP (calcyclin binding protein)
- CALU (calumenin)
- CARMIL1 (capping protein regulator and myosin 1 linker 1)
- CCNB1 (cyclin B1)
- CHAC1 (ChaC glutathione specific gamma-glutamylcyclotransferase 1)
- EIF5A (eukaryotic translation initiation factor 5A)
- FOXM1 (forkhead box M1)
- GDI2 (GDP dissociation inhibitor 2)
- H2BC8 (H2B clustered histone 8)
- HBB (hemoglobin subunit beta)
- HESX1 (HESX homeobox 1)
- HTR5A (5-hydroxytryptamine receptor 5A)
- IFT122 (intraflagellar transport 122)
- IGHM (immunoglobulin heavy constant mu)
- IL13RA1 (interleukin 13 receptor subunit alpha 1)
- IL16 (interleukin 16)
- KAZN (kazrin, periplakin interacting protein)
- KIAA0753 (KIAA0753)
- KNG1 (kininogen 1)
- LMX1B (LIM homeobox transcription factor 1 beta)
- MARS1 (methionyl-tRNA synthetase 1)
- NEMP1 (nuclear envelope integral membrane protein 1)
- NPEPL1 (aminopeptidase like 1)
- NR4A3 (nuclear receptor subfamily 4 group A member 3)
- OAT (ornithine aminotransferase)
- PPP1R14B (protein phosphatase 1 regulatory inhibitor subunit 14B)
- PSMD9 (proteasome 26S subunit, non-ATPase 9)
- QKI (QKI, KH domain containing RNA binding)
- RBKS (ribokinase)
- RECK (reversion inducing cysteine rich protein with kazal motifs)
- REEP4 (receptor accessory protein 4)
- RPA1 (replication protein A1)
- RPL31 (ribosomal protein L31)
- RREB1 (ras responsive element binding protein 1)
- SLC29A1 (solute carrier family 29 member 1 (Augustine blood group))
- SLC38A7 (solute carrier family 38 member 7)
- TBC1D31 (TBC1 domain family member 31)
- TM4SF1 (transmembrane 4 L six family member 1)
- TP53BP1 (tumor protein p53 binding protein 1)
- TSKU (tsukushi, small leucine rich proteoglycan)
- UBR7 (ubiquitin protein ligase E3 component n-recognin 7)

Gene set: CPC014 HA1E 6H-s8822-10.0
